Organism: Rattus norvegicus
Source: Enrichr library DrugMatrix
Set type: genes differentially expressed in rat or human cells and tissues after a compound
Resource: https://ntp.niehs.nih.gov/drugmatrix/

Up-regulated or higher (361):
A2m Abhd14b Abhd2 Acox2 Adora1 Adra1b Aif1 Ak3 Akr1a1 Alb Amacr Amigo3 Ang Ankrd46 Apcs Apoa1 Apoa2 Apoc1 Apoe Arg1 Arhgap8 Arpc1a Tat Atp5f1d Atp5mc3
Atp5pb Atp6v0b Atp6v1a Atp6v1c1 Atp6v1f Atp6v1h Babam2 Banf1 Bcas2 Bet1 Bloc1s2 Bri3 Bsg Btf3 Bud31 Bzw1 C13h1orf115 C18h18orf32 C1qb C1qbp C1qc C1s C2 C3 C4bpa
C4bpb C5l1 C9 Ca3 Ccs Cd302 Cd63 Cd74 Cdc42 Cdo1 Cebpd CES5 Cfi Chmp5 Chst10 Churc1 Cideb Cisd1 Cisd3 Cldn3 Clic2 Clu Cnpy3 Coa5 Col18a1
Copa Copb2 Cope Cops9 Copz1 Cox14 Cp Cpb2 Cpq Cpt1a Creld2 Csde1 Cstb Ctsc Ctss Cxcl1 Cyp51 Cyp7a1 Dclre1a Dcxr Ddx27 Degs1 Depp1 Desi2 Dnajb9
Dnajc3 Dpagt1 Dpys Dynll1 Echs1 Eci3 Eef1b2 Eef2 Lbp Eif2s2 Eif3g Eif4e2 Emc3 Enpp1 Enpp2 Erp29 F5 Fabp7 Fah Fahd1 Fam20c Fam98a Farsb Fbp1 Fetub
Fgb Fgfr2 Fh Fkbp11 Fmo5 Ftcd Fth1 G6pc1 Gabarap Galnt2 Gc Gda Gdf15 Gemin6 Gmppa Gnpnat1 Golga7 Grhpr Gstt3 Gys2 Hadh Hal Hao2 Herpud1 Higd2a
Hmox1 Hoga1 Hrg Hsbp1 Hsd17b2 Hsd3b7 Hspa13 Iah1 Icam1 Idi1 Il33 Isyna1 Itih3 Itih4 Jade1 Kansl2 Kcna2 Kdm5b Klf15 Pnp Klkb1 Kmo Lamtor2 Lamtor4 Larp7
Lcat Lcn2 Lman1 Lrp11 Lrp2 Lsm8 Manf Map2k5 Mat1a Mfsd2a Mgat3 Mgst1 Mpnd Mrpl17 Mrpl18 Mrpl41 Mrpl43 Mrps14 Mrps18b Mrps24 Mrps31 Mrps33 Mrps35 Mrps5 Msmo1
Msrb1 Mtarc1 Ndufb11 Ndufb8 Nherf1 Nit1 Nit2 Nme1 Nme2 Npc2 Nupr1 Orm1 Oxa1l P4hb Pacsin3 Pcbp1 Pccb Pck1 Pcolce Pcsk6 Pdia4 Pecr Pfdn1 Pgap6 Pigr
Pkig Plac8 Plau Plg Plpp2 Pole4 Polr2i Ppp1ca Ppp1cc Ppp2r1b Prdx4 Prkd3 Proc Prodh2 Psma2 Psma6 Psmb10 Psmb3 Psmb7 Psmc1 Psmc4 Psmd4 Psmd6 Psme4 Pttg1ip
Pxmp2 Pxmp4 Rab5if Rad23b Rarres2 Rbbp7 Rbp1 Rcl1 Rexo2 Rnase4 Rnaset2 Rnd2 Rnls Rpl10 Rpl18 Rpl21 Rpl23 Rpl29 Rpl35a Rpl39 Rpl6 Rps10 Rps11 Rps17 Rps19
Rps20 Rps3a Rps6 Rraga RT1-Da S100a16 S100a9 S100b Sar1b Sccpdh Scoc Scp2 Sdf2l1 Sds Sec11a Sec22b Selenof Selenop Sephs2 Serp1 Serpina10 Serpina11 Serpina3n Serpind1 Serping1
Sert1 Shb Shmt2 Skap2 Slc22a7 Slc25a10 Slc25a25 Slc25a3 Slc27a2 Slc2a2 Slc37a4 Slc38a4 Smad5 Snrnp25 Sod1 Sod2 Spcs3 Ssr2 Ssr3 St3gal6 Stat2 Stat3 Stbd1 Stmp1 Tacr1
Tardbp Tars1 Tm4sf4 Tmbim6 Tmed2 Tmed9 Tmem14c Tmem150a Tmem176a Tmem183a Tmem205 Tmem248 Tmem256 Tmem50a Tob2 Tpt1 Tram1 Trim28 Trir Tuba1b Tyrobp Ube2g2 Ugdh Ugp2 Ung
Upb1 Urah Use1 Usp2 Usp5 Vdac2 Vps29 Vtn Wbp2 Yipf5 Zfp354a

Down-regulated or lower (239):
Aadac, Aadat, Abcb11, Abcb6, Acaa2, Acadl, Acadm, Acads, Acadvl, Acat1, Acly, Acox1, Acsl3, Acsl4, Acyp1, Adh1c, Adtrp, Auh, Agpat2, Agxt2, Ahcy, Akr1c14, Akr7a3, Alas2, Aldh3a2,
Amfr, Ankrd13c, Aox1, Apoa5, Arap1, Arhgef19, As3mt, Atp5mc1, Atp5mc2, Atp5po, Avpr1a, Baat, Bckdhb, Bkgd, Bmal1, C10h5orf15, C17h6orf62-ps1, Ca5a, Calm2, Cavin3, Cbs, Ccdc126, Ccl6, Cd14, Cdc50a,
Cept1, Chka, Cib2, Clns1a, Clpx, Cmbl, Comt, Cpeb4, Cpn1, Crem, Crot, Csad, Csrp1, Cth, Cxcl12, Cyb5a, Cyp1a2, Cyp2c11, Cyp2c22, Cyp2c6, Cyp2e1, Cyp2f4, Cyp3a18, Cyp4f6, Dab2ip,
Ddc, Dgat2, Dhtkd1, Diaph1, Dlc1, Dlg1, Dnaaf9, Dnajc15, Dpyd, Dus1l, Dusp3, Dynlt3, Ece1, Echdc2, Ehhadh, Eif4g2, Eif5, Enpep, Enpp3, Ephx1, Ephx2, Esd, Fabp1, Fads1, Fads2,
Fasn, Furin, G0s2, Gamt, Gbe1, Gchfr, Gck, Gckr, Gdi2, Glod5, Glyatl2, Gnmt, Grpel1, Gsta2, Gstm1, Gsta3, Haao, Hacl1, Hadhb, Helz2, Hmga2, Hp, Hsd17b10, HSD3B, Hspe1, Htra1,
Ier2, Igfbp3, Inhbe, Insig2, Irf2bpl, Ivd, Kank1, Kat2b, Khk, Kynu, Laptm4b, Ldha, Ldhal1, Lhpp, Lipc, LOC100125365, LOC120101643, LOC302085, Lrpap1, Maob, Marchf6, Mdh2, Me1, Mgmt, Mif,
Mpc1, Mrpl9, Mvk, Ndufa5, Ndufb10, Nedd4, Net1, Nipsnap3a, Nlgn2, Nnt, Notch2, Nr1h4, Nrep, Nt5e, Nudt4, Nudt7, Osgin1, Pah, Papss2, Pcca, Pdia3, Pebp1, Pemt, Pfkfb1, Pgk1,
Pgrmc1, Phb2, Phlda3, Pitpnb, Pklr, Plbd2, Pmpca, Pmvk, Pnrc1, Pon1, Popdc2, Ppa1, Prodh1, Prph, Psmc2, Rab38, Rdh16, Reep6, Retsat, RGD1561181, RGD1564906, RGD1565157, Rnf8, Rpl12, Rpsa,
Sc5d, Scarb1, Selenoi, Serpina3c, Serpina3m, Sigmar1, Slc10a1, Slc19a2, Slc22a1, Slc22a18, Slc25a30, Slco2b1, Sparc, Sptbn1, Srd5a1, Stac3, Stt3b, Sult1a1, SULT1C1, Sult1e1, Sult2a1, Sumo3, Sypl1, Tcp1, Tent2,
Tfrc, Thnsl2, Tmed7, Tmem97, Tubb4b, Ubqln1, UGT1A6, Ugt2b15, Vdac3, Vegfa, Vkorc1, Zfp36l1, Znrf1

Gene list: Indomethacin-9.6 mg/kg in Water-Rat-Liver-3d
